Organism: Homo sapiens
Source: Harmonizome dataset Tahoe Therapeutics Tahoe 100M Perturbation Atlas
Set type: drug perturbation
Association: gene-drug perturbation associations by differential expression of gene following drug perturbation
Measurement: gene expression by RNA-seq

Increased expression (100):
- IGF2 (insulin like growth factor 2)
- DDX1 (DEAD-box helicase 1)
- HSP90AB1 (heat shock protein 90 alpha family class B member 1)
- COL3A1 (collagen type III alpha 1 chain)
- EEF2 (eukaryotic translation elongation factor 2)
- TOP1 (DNA topoisomerase I)
- AKT3 (AKT serine/threonine kinase 3)
- MYO6 (myosin VI)
- NFAT5 (nuclear factor of activated T cells 5)
- LGR5 (leucine rich repeat containing G protein-coupled receptor 5)
- CEMIP (cell migration inducing hyaluronidase 1)
- WAC (WW domain containing adaptor with coiled-coil)
- HSPA5 (heat shock protein family A (Hsp70) member 5)
- PLAT (plasminogen activator, tissue type)
- DSCAM (DS cell adhesion molecule)
- HDLBP (high density lipoprotein binding protein)
- VCL (vinculin)
- CSDE1 (cold shock domain containing E1)
- EIF4B (eukaryotic translation initiation factor 4B)
- VIM (vimentin)
- PHLDA1 (pleckstrin homology like domain family A member 1)
- ANXA2 (annexin A2)
- GULP1 (GULP PTB domain containing engulfment adaptor 1)
- HNRNPU (heterogeneous nuclear ribonucleoprotein U)
- MMP2 (matrix metallopeptidase 2)
- PTK2 (protein tyrosine kinase 2)
- ELP2 (elongator acetyltransferase complex subunit 2)
- NUDT21 (nudix hydrolase 21)
- POTEF (POTE ankyrin domain family member F)
- NCKAP1 (NCK associated protein 1)
- USP9X (ubiquitin specific peptidase 9 X-linked)
- CELF1 (CUGBP Elav-like family member 1)
- PKM (pyruvate kinase M1/2)
- KMT2C (lysine methyltransferase 2C)
- UBAP2L (ubiquitin associated protein 2 like)
- HNRNPA1 (heterogeneous nuclear ribonucleoprotein A1)
- MKLN1 (muskelin 1)
- DHX15 (DEAH-box helicase 15)
- GPC5 (glypican 5)
- ACSL3 (acyl-CoA synthetase long chain family member 3)
- PIP5K1A (phosphatidylinositol-4-phosphate 5-kinase type 1 alpha)
- FTH1 (ferritin heavy chain 1)
- TRIP12 (thyroid hormone receptor interactor 12)
- SREBF2 (sterol regulatory element binding transcription factor 2)
- COPA (coat protein complex I subunit alpha)
- NME2 (NME/NM23 nucleoside diphosphate kinase 2)
- ABL2 (ABL proto-oncogene 2, non-receptor tyrosine kinase)
- TNRC6B (trinucleotide repeat containing adaptor 6B)
- UBE2K (ubiquitin conjugating enzyme E2 K)
- ARHGDIA (Rho GDP dissociation inhibitor alpha)
- UBC (ubiquitin C)
- TOP2B (DNA topoisomerase II beta)
- EEF1A1 (eukaryotic translation elongation factor 1 alpha 1)
- SSBP2 (single stranded DNA binding protein 2)
- ENO1 (enolase 1)
- SLC8A1 (solute carrier family 8 member A1)
- CHD1 (chromodomain helicase DNA binding protein 1)
- RNF20 (ring finger protein 20)
- PGK1 (phosphoglycerate kinase 1)
- MSI2 (musashi RNA binding protein 2)
- MDM2 (MDM2 proto-oncogene)
- ATXN2 (ataxin 2)
- PCNX1 (pecanex 1)
- MATR3 (matrin 3)
- PPP1R15B (protein phosphatase 1 regulatory subunit 15B)
- ZCCHC7 (zinc finger CCHC-type containing 7)
- XRCC5 (X-ray repair cross complementing 5)
- SLC25A36 (solute carrier family 25 member 36)
- BIRC6 (baculoviral IAP repeat containing 6)
- CANX (calnexin)
- MLLT10 (MLLT10 histone lysine methyltransferase DOT1L cofactor)
- IARS1 (isoleucyl-tRNA synthetase 1)
- MACF1 (microtubule actin crosslinking factor 1)
- DYNC2H1 (dynein cytoplasmic 2 heavy chain 1)
- AKAP12 (A-kinase anchoring protein 12)
- EIF3A (eukaryotic translation initiation factor 3 subunit A)
- RYK (receptor like tyrosine kinase)
- RICTOR (RPTOR independent companion of MTOR complex 2)
- YAP1 (Yes1 associated transcriptional regulator)
- PRRC2B (proline rich coiled-coil 2B)
- HSD17B12 (hydroxysteroid 17-beta dehydrogenase 12)
- ARHGEF12 (Rho guanine nucleotide exchange factor 12)
- CD36 (CD36 molecule (CD36 blood group))
- MAP4 (microtubule associated protein 4)
- CALR (calreticulin)
- UTP18 (UTP18 small subunit processome component)
- DDR2 (discoidin domain receptor tyrosine kinase 2)
- PITPNB (phosphatidylinositol transfer protein beta)
- CALU (calumenin)
- GPRC5A (G protein-coupled receptor class C group 5 member A)
- CNOT2 (CCR4-NOT transcription complex subunit 2)
- SOX9 (SRY-box transcription factor 9)
- AP1G1 (adaptor related protein complex 1 subunit gamma 1)
- VMP1 (vacuole membrane protein 1)
- SRP14 (signal recognition particle 14)
- RNF10 (ring finger protein 10)
- PTEN (phosphatase and tensin homolog)
- GDF15 (growth differentiation factor 15)
- EXT1 (exostosin glycosyltransferase 1)
- CEP85L (centrosomal protein 85L)

Decreased expression (100):
- GAPDH (glyceraldehyde-3-phosphate dehydrogenase)
- FMN1 (formin 1)
- RPS6 (ribosomal protein S6)
- TRIO (trio Rho guanine nucleotide exchange factor)
- RPL38 (ribosomal protein L38)
- SYT1 (synaptotagmin 1)
- STAT1 (signal transducer and activator of transcription 1)
- TPT1 (tumor protein, translationally-controlled 1)
- RPS2 (ribosomal protein S2)
- FNBP1 (formin binding protein 1)
- MEIS2 (Meis homeobox 2)
- BPTF (bromodomain PHD finger transcription factor)
- RPL7 (ribosomal protein L7)
- HSP90B1 (heat shock protein 90 beta family member 1)
- THSD4 (thrombospondin type 1 domain containing 4)
- SP100 (SP100 nuclear body protein)
- HAND2 (heart and neural crest derivatives expressed 2)
- CENPF (centromere protein F)
- PTPRM (protein tyrosine phosphatase receptor type M)
- TOP2A (DNA topoisomerase II alpha)
- LSAMP (limbic system associated membrane protein)
- RIGI (RNA sensor RIG-I)
- SMYD3 (SET and MYND domain containing 3)
- RPL23 (ribosomal protein L23)
- MEF2A (myocyte enhancer factor 2A)
- RPS19 (ribosomal protein S19)
- ASPM (assembly factor for spindle microtubules)
- INTU (inturned planar cell polarity protein)
- LUC7L3 (LUC7 like 3 pre-mRNA splicing factor)
- PRKRIP1 (PRKR interacting protein 1)
- DCAF7 (DDB1 and CUL4 associated factor 7)
- RPL35A (ribosomal protein L35a)
- DPH6 (diphthamine biosynthesis 6)
- PHF21A (PHD finger protein 21A)
- BOD1L1 (biorientation of chromosomes in cell division 1 like 1)
- TPST1 (tyrosylprotein sulfotransferase 1)
- EIF1 (eukaryotic translation initiation factor 1)
- BCAS3 (BCAS3 microtubule associated cell migration factor)
- BICD1 (BICD cargo adaptor 1)
- ZFHX3 (zinc finger homeobox 3)
- BNIP3 (BCL2 interacting protein 3)
- SQSTM1 (sequestosome 1)
- KIAA1217 (KIAA1217)
- DNAH14 (dynein axonemal heavy chain 14)
- SCAF11 (SR-related CTD associated factor 11)
- ADAR (adenosine deaminase RNA specific)
- NKTR (natural killer cell triggering receptor)
- RPLP1 (ribosomal protein lateral stalk subunit P1)
- GBE1 (1,4-alpha-glucan branching enzyme 1)
- ERBIN (erbb2 interacting protein)
- CEP350 (centrosomal protein 350)
- CADM1 (cell adhesion molecule 1)
- HDGF (heparin binding growth factor)
- RPS11 (ribosomal protein S11)
- TPR (translocated promoter region, nuclear basket protein)
- ASAP1 (ArfGAP with SH3 domain, ankyrin repeat and PH domain 1)
- TP53 (tumor protein p53)
- RBMS3 (RNA binding motif single stranded interacting protein 3)
- PEAK1 (pseudopodium enriched atypical kinase 1)
- ACTG1 (actin gamma 1)
- ITPRID2 (ITPR interacting domain containing 2)
- RPS12 (ribosomal protein S12)
- PSD3 (pleckstrin and Sec7 domain containing 3)
- FNDC3A (fibronectin type III domain containing 3A)
- CENPE (centromere protein E)
- DLG1 (discs large MAGUK scaffold protein 1)
- WDFY3 (WD repeat and FYVE domain containing 3)
- RBM20 (RNA binding motif protein 20)
- MARCKS (myristoylated alanine rich protein kinase C substrate)
- RTN4 (reticulon 4)
- IFI16 (interferon gamma inducible protein 16)
- AP2B1 (adaptor related protein complex 2 subunit beta 1)
- UNC5C (unc-5 netrin receptor C)
- TAF15 (TATA-box binding protein associated factor 15)
- BAZ2B (bromodomain adjacent to zinc finger domain 2B)
- HNRNPC (heterogeneous nuclear ribonucleoprotein C)
- PDE4D (phosphodiesterase 4D)
- AKAP9 (A-kinase anchoring protein 9)
- KDM5B (lysine demethylase 5B)
- LINGO2 (leucine rich repeat and Ig domain containing 2)
- DNMBP (dynamin binding protein)
- PTMA (prothymosin alpha)
- RPS25 (ribosomal protein S25)
- NRG1 (neuregulin 1)
- ZNF638 (zinc finger protein 638)
- ZC3H11A (zinc finger CCCH-type containing 11A)
- TENT2 (terminal nucleotidyltransferase 2)
- SUCO (SUN domain containing ossification factor)
- RSRC1 (arginine and serine rich coiled-coil 1)
- NFE2L2 (NFE2 like bZIP transcription factor 2)
- MORF4L2 (mortality factor 4 like 2)
- AGAP1 (ArfGAP with GTPase domain, ankyrin repeat and PH domain 1)
- PPIB (peptidylprolyl isomerase B)
- EIF2AK2 (eukaryotic translation initiation factor 2 alpha kinase 2)
- ADARB1 (adenosine deaminase RNA specific B1)
- MLLT3 (MLLT3 super elongation complex subunit)
- CDC73 (cell division cycle 73)
- RPL37 (ribosomal protein L37)
- NBEA (neurobeachin)
- LRCH3 (leucine rich repeats and calponin homology domain containing 3)

Gene set: Voriconazole_CHP-212
Voriconazole perturbation in CHP-212 cell line (Tahoe Therapeutics)
